# CPC008 HEPG2 6H-ncgc00182837-01-10.0

Organism: Homo sapiens
Source: Enrichr library LINCS L1000 Chem Pert
Set type: genes differentially expressed after treatment with a drug or compound
Resource: https://clue.io/

Up-regulated or higher (61):
SLC5A6, CCL5, EHMT1, COMMD8, AAK1, EIF4B, TAF4, AQP1, CREB1, COQ8A, OLFML2B, AQP7, ARHGEF3, SH3BP5, DDR2, AMPD1, HNRNPH2, CD163, APEX1, CHD8, ASIC2, JPT2, MAPKBP1, CALHM2, APEH,
CHD7, CARMIL1, CD3G, HLF, CA4, CD33, APOC4, ATP2B1, ATXN1, CCR9, CEP72, HDAC6, CAPN10, CDC42EP4, COL4A3, HCFC2, FOXF1, ALOX5AP, CD4, H2BC8, CALU, NPRL3, CDT1, RAC2, ADAMTS7,
ACTL8, NQO2, CCDC33, ACTB, ACSBG1, LDB3, CACNG5, DNTTIP2, HTR5A, CWC25, HGD

Down-regulated or lower (45):
SNHG20, PIK3R3, GPATCH3, FRZB, ALDH6A1, SLC2A6, DAXX, BMP15, ATIC, BICD1, CAPN6, COMT, ERG28, COPZ1, TNFRSF25, DOCK6, BTD, HUS1, TBC1D31, FOXG1, TIMM17B, CDKL5, ARHGAP15, LOC100507009, GNPDA1,
NRL, ACRV1, EPB41L1, ANKRD2, CDK9, CARS2, TUBB6, GRTP1, KATNA1, EDDM3B, PSME2, ASGR1, KAZN, BCL6, WASF3, PPWD1, APAF1, DUSP14, DDX27, DR1
